Gene list: Raloxifene-5 mg/kg in Corn Oil-Rat-Liver-1d
Species: Rattus norvegicus
Database: Enrichr library DrugMatrix
Set type: genes differentially expressed in rat or human cells and tissues after a compound
Resource: https://ntp.niehs.nih.gov/drugmatrix/

Up-regulated or higher (296):
Fbp1, Gars1, Serpina3n, Rpsa, Ppp1ca, Acads, Hacl1, Pxmp2, Etfb, Ccng1, Dpys, Asgr1, Gk, Ang, Eef2, Rps11, Rab29, C5h1orf50, Fh, Retreg1, Tmem176a, Rps10, Arg1, Ak3, Cyp3a23-3a1,
Ndufb7, Pfdn2, As3mt, Rnf130, Dcxr, Ndufb5, Hsd17b10, Lrpprc, Tmt1a, Rps8, Rps6, Apoa2, Ppcs, Ak2, Cxcl1, Amacr, Snrpb, Wsb2, Osgin1, Tmem14c, Cpt2, Nop53, Nudt21, Wdr12, Adi1,
Klkb1, Creg1, Depp1, Emc3, Vtn, Ubl4a, Hsbp1, Chpt1, Lamp2, Tmem183a, Olig1, C9, Cdv3l1, Col18a1, Gne, Eef1b2, Rnf10, Ndufa3, Akr1d1, Txnip, Lamtor2, Hdip1, Asgr2, Hmgb1, Dmgdh,
Sult1c2a, Timm17a, Ugp2, Igfbp2, Cd302, Ndufa5, Hadhb, Rack1, Sparc, Nlrp6, Adra2b, Vnn1, Cdo1, Bri3, Mst1, Tpt1, Mrps5, Net1, Osbpl9, Xylb, Pck1, Gch1, Map2k5, Wbp1l, Jagn1,
Acsl4, Rps20, Cyp8b1, Smim26, Vps51, RGD1565889, Slc25a30, Manf, Slc3a2, Pabir1, Fmo3, Retsat, Sult1e1, Lcat, Cfi, Glyatl2, Ncl-ps1, Hsd17b2, Pgrmc1, Snrpel1, Mgmt, Cops9, Ephx2, Grpel1, Vwf,
Vps33b, Stap2, S100b, Ctsl, Pon2, SULT1C1, Psma6, Lgals8, Agt, Fetub, Pnpla2, Sod1, Hprt1, Furin, G6pc1, C4bpb, Adh4, Alb, G0s2, Fcgrt, Asic3, Vdac3, F5, LOC100912041, Sec11a,
Sds, Prkd3, Ccdc86, Kcna2, Arl1, Bzw1, Rpl6, Gc, Acox2, Eif3h, Apoa1, Polr2i, Nudt4, Nrbp2, Rapgef4, Spp2, Iars1, Rpl23, Acaa2, Uqcrh, Hand1, C8b, Bcas2, Dph3, Reep6,
Eif2s2, Ftcd, Katnbl1, Hrg, Adtrp, Rpl10, Ghdc, Etf1, Sdc2, Fbxo9, Tomm20, HSD3B, Naxd, Hsd3b7, Slc25a20, Mtarc1, Timm8a1, Mrpl43, Socs2, Bmp1, Pold4, Cd3d, Rpl32, Lsr, Xirp1,
Acbd6, Atp6v1c1, Abhd14b, Rcl1, Nsa2, Slc27a2, Pxmp4, Stard10, Cyp2e1, Dusp7, Cyp2c6, Ttc1, Nudt7, Rpl18, Clu, Rgs8, Nit2, Tusc3, Zeb1, Ltap1, Acp2, Agxt2, Atp5pb, Pgap6, Acaa1b,
Psmd6, Amfr, Rps3a, Nupr1, Fmo5, Acadl, Tgoln2, Ccs, Fabp7, Gabarap, Plau, Hadh, Cpt1a, Ptgr1, Ilk, Rab5if, Npm1, Eif4a1, Cyp2a2, Id3, Decr1, Orm1, Arf5, Gdf15, Serpina7,
Spon2, Selenow, Rsl1d1, Gchfr, Eif2s1, Cstb, Rps17, Perp, Reln, Rpl39, Sephs2, Proc, Cisd1, Mtch2, Arhgef7, Mrnip, B3gnt7, Foxn3, Timm23, Enpp2, Itih3, Rbm25l1, Cyp1a2, Sult1b1, Crot,
Use1, Hspa8, Herpud1, Isca2, Tmem205, Aox1, Aldh6a1, Apcs, Rpl10a, Gda, LOC679725, Mrps35, Prdx4, Rps19, Mocs1, Cnot8, Hspe1, Mtarc2, Mbl1, Bsg, Rai14

Down-regulated or lower (304):
Ubl3 C18h18orf32 Psmb10 Serp1 Acsl3 St3gal6 Pigr Tacr1 Pnrc1 Serf2 Serpina10 Mvd Psmb7 Snx24 Prdx1 Cyp7a1 Sec22b Napa Inhbe Cyp51 Pgk1 Tfrc Pemt Serping1 Emc10
LOC100125365 Usp18 Tmbim6 Abat Comt Psmb4 Uso1 Dgat2 Dus1l Sert1 Lamp1 Ebp Fdft1 Sdhb Nrep Grhpr Pklr Aadac Mrpl16 Ndufb8 Uqcrc2 Msmo1 Eif5 Mgat4b Tars1
Erp29 Hspa5 Ltbp4 Tspan31 LOC302085 Avpr1a Tmcc2 RGD1564906 Pecr Ssr2 Nipsnap3a Tmem150a Atp5mc3 Cmpk1 Rcbtb2 Ctsf Fabp1 Copz1 Psma1 LOC100910973 Mrps33 Btf3 Mpc1 Rexo2 Atp5mc1
Stbd1 Akr7a3 Oas1k Abcb11 Cycs Glul Akr1a1 C1qa Cyp2c11 Abi1 Tle5 Pmvk Gamt Cxcl12 RT1-Da Acly Acy1 Selenof Clec4f C5l1 Hsd17b6 Hmgcs1 Selenbp1 Upb1 Echdc1
Ndufaf8 Prph Tmem50a RGD1565157 Sc5d Rarres2 Dnpep Fads2 Tent2 Apoc1 Slc19a2 Arap1 Prelid1 Tmem97 Mvk Zfp354a Acadm Cyp2c22 Rbp1 Cdc50a Tubb4b Snw1 C1qc Tgm2 Atp5f1a
Psmb3 Cdc42 Stac3 Arhgef19 Pdia4 Apoe Csrp1 Nr1h4 Gsta2 Cpb2 Atp5mc2 Enpp3 Calm2 Gstm1 Slc22a18 Tagln2 Snx3 Apoa5 Ca3 Ahcy Acox1 Dhtkd1 Tst Smpd1 Mrpl30
Pccb Psme1 Fads1 Gckr Popdc2 Ube2j2 Bkgd Tat Adora3 Rida Acta2 Znrf1 Rps15 Hsd17b12 Ctsc Plpp3 Gjd2 C3 Wfdc2 Mcee Cmtr1 Adipor2 Tmed9 Kank1 Atp1b1
Ldhal1 Npc2 Nr1h3 Acsl1 Dusp3 Samm50 Nsdhl Rfc1 Fahd2a Sumo3 Gbe1 Pcbp1 Alcam Selenop Dynlt3 Pgam1 Hao2 Clic2 Echdc2 Ppp1r3c Babam2 Pdia3 Cp Cyp2f4 Irf7
Nlgn2 Vdac2 Abcc6 Ddc Tsku Trim5 Anpep Ugt2b15 Nfe2l2 Ldha Mrps23 Zfp260 Pts Psme2 Carhsp1 LOC120101643 Dync1li2 Lman1 Rpl12 Slc25a25 Tuba1b RGD1561181 Pet100 Plk2 Dusp2
Cth Mrpl17 Crem Tmem254 C1qb Lypla1 Kif2c Gck Psma2 Maob Glod5 Yipf1 Mrpl53 Sptbn1 Cisd3 Gstt3 Psmd2 Ppa1 Aldh3a2 C4bpa Chmp5 Mgst1 Aif1 Plaat3 Cope
Tmem256 Mdh2 Stat2 Csad Sdf2l1 Sult2a1 Htra1 Srd5a1 Vkorc1 C2 Cyp3a18 Cd74 Fasn Lhpp Hnrnpm Fam120a Ankrd13c Serpind1 Ciao2a Cavin3 Adh1c Rnase4 Me1 Baat Dnajc3
Phb2 Tyrobp Psmb9 Hmgcr Mtor Prodh2 Cyp4f6 RT1-DMb Tmed7 Ccl6 Tubb5 Nae1 Taldo1 Hmga2 Gclm Cmbl Idi1 Fcna Stt3b Azgp1 Banf1 Gucy1b2 Mrpl28 Rdh11 Ube2l6
Acss2 Tmem135 Wdr83os Tsc22d1
